Larotrectinib sulfate_NCI-H596
Homo sapiens, Harmonizome dataset Tahoe Therapeutics Tahoe 100M Perturbation Atlas

Larotrectinib sulfate perturbation in NCI-H596 cell line (Tahoe Therapeutics)

Set type: drug perturbation
Association: gene-drug perturbation associations by differential expression of gene following drug perturbation
Measurement: gene expression by RNA-seq

Increased expression (72):
NKD1, PABPC1, ITGB1, PDE4D, DST, FMNL2, HSP90AB1, PGK1, NAV2, GBE1, SEMA3A, CTNNA1, PPP6R3, RERE, EFNA5, ELL2, ROBO2, TBC1D22A, AKAP12, CRIM1, TAS2R14, RORA, SMAD3, SEC23A, RICTOR,
ANKRD17, LRCH3, ERRFI1, PDE8A, GNAQ, COL6A3, PRELID2, HSP90B1, MKLN1, CDC73, MT2A, PRRC2C, TEAD1, PCDH7, DSCAM, NR6A1, PITPNC1, HIPK2, RBM33, ANKRD11, IGF1R, GOLGA4, ASPH, EGFR, KLF7,
PDGFC, UACA, VCL, TSC22D2, ZEB1, KMT2A, CCNY, PTPRJ, PLOD2, BRWD1, SPTBN1, FAF1, ARID4B, MYCBP2, ERBB4, GRB10, USP34, CADM2, AKT3, ARRDC3, CD44, MARCHF6

Decreased expression (68):
VIM GAPDH HSPA5 NDRG1 FN1 JMJD1C MYO1E MDGA2 STC1 PTMA KTN1 TRIO TPT1 CXCL8 GOLGB1 IGF2BP2 PARD3 EXT1 IGF2 ZBTB20 ZSWIM6 NALF1 INHBA HMGA2 SGIP1
ERO1A ATP11A LPP HERC4 PKM PTK2 PDE10A SMYD3 TMSB10 SETD5 KCNMA1 GPC6 NF1 FNDC3B ATXN1 AGAP1 KANSL1 DCBLD2 UBR5 COPA SHB MMAB HPCAL1 FAM13A RABGEF1
ZNF292 ATRX RB1CC1 CSNK1A1 PAN3 NLGN1 PHLDB2 ASAP1 BBX PRKCA ANXA2 ERBIN UBE2O ZNF608 RRBP1 DLG1 KMT2C HSP90AA1
